# EZH2 (DataSet_03_331)

Organism: Homo sapiens
Source: KnockTF
Method: differential expression after knockdown or knockout of a transcription factor or cofactor; direction is not given

Most changed genes, in the source's order (500):
IFI44L, IFIT1, IFITM1, MGP, IFIT3, OAS2, PIP, SAMD9, ASCL1, PGR, IFI44, COL5A2, ISG15, GPNMB, CCL2, HERC6, DDX60, HCP5, PDZK1P1, KRT17, XAF1, ALDH3B2, TAGLN, HEY2, PRSS23,
S100A7, STAT1, CEACAM6, CFB, BST2, KLK3, KRT81, CGA, S100A8, EMP1, CALML5, SP110, IFITM3, TCN1, HERC5, IFI35, IFI27, PODXL, LGALS3BP, IRF9, RHOBTB3, KLK6, CLIC3, ADCY1, NMB,
IFI6, LTB, PGRMC1, CD74, H19, TGIF2, IRF7, EIF2AK2, CMPK2, MX2, MICB, FSCN1, RASGRP1, MUC1, EZH2, PARP9, ENTPD8, C14orf132, IFITM2, HLA-B, PMEPA1, ZFP36L1, PTGES, PLSCR1, IGFBP3,
CXCL12, BPIFA4P, RGCC, IGFBP5, SLC15A3, TIMP2, PDHB, GRINA, KRT86, FSTL5, RAPGEFL1, TP63, CAV1, MFSD6, RSAD2, PARP12, MYB, RHOD, SYTL4, PLEKHA4, RAI14, TFF3, CLIC6, GPC4, SHFL,
GBP1, NREP, COL5A1, IFIH1, EPHA2, EGR3, PARP10, PLS1, MAOB, IFIT2, UAP1L1, CXCL10, CRIP2, ANKRD33, TUBB2B, RNASE4, APIP, ETV5, YEATS4, IGSF1, TACO1, KIFAP3, BMP4, ACTA2, FAM174A,
RIGI, AOX1, SLC30A3, STMN3, CELSR2, USP18, PLSCR3, ANTXR1, ADAM2, CLPSL2, INHBB, GPER1, SCNN1A, CRIM1, LRFN5, LGMN, ANXA1, KLK12, TXNDC12, SOX3, RHOQ, SOCS2, CSRP1, YPEL2, DBN1,
BCL9, EPHX1, GLRX, C2orf15, KRT80, SPRR3, PTGER4, RTP4, RAB21, ATP6V0E2, MESP1, PSMB8, DNAJC12, PTGR1, HLA-DRB5, TSPAN14, SOX9, RBL2, VGLL4, STC2, ARL8B, CCNYL1, HELZ2, IFIT5, ALDOC,
SLC16A9, SLAIN1, UBE2E2, KRT4, SPATS2L, KLF2, VGF, GPR68, THEM6, SELL, TPR, KLF6, PARP14, CTXN1, STAT2, SCUBE2, FAM3C, RAB10, RET, ACKR3, CTSD, CBX6, GAL, ASAP1, SERHL,
TPK1, HLA-F, COL12A1, POMT2, ST3GAL1, ACTG2, HSPB8, DHX58, ACKR2, HSD17B12, BEND7, CAMK2B, UBA7, HEBP1, UGT2B17, MSMB, DDX60L, CD55, CTDSPL, RUNDC3B, LIN7B, KIF12, NOTCH3, HCFC1R1, DDAH2,
TCF3, CRACDL, GUCD1, GPR137C, TESK2, ITPK1, MT2A, S100P, ARHGEF2, MYD88, DNAJA4, AAGAB, KHNYN, LMTK3, SP100, SMYD2, TRIM44, ETV4, BTBD2, H2BC12, RAB6A, DIO2, FHL1, XPO4, ZDHHC6,
CNIH2, FCMR, SPRED1, SFXN1, LRRC28, ULK1, CLDN1, GPR137B, ANG, NPNT, PRSS22, KCNJ8, CEACAM5, CKAP4, LCP1, MUCL1, OLFML3, NUAK1, RASD1, ZNF252P, CALCR, FHL2, TPMT, IFRD1, PSMB9,
SIAH2, RRM2, CDC42EP5, TRIM21, GDF15, LIPH, BMPER, REC8, NECAB1, NAA60, PRPS1, TINF2, PIK3R1, MBNL1, LARP7, SIDT1, TAF10, XBP1, CMIP, AMTN, PNMA1, C19orf33, SPINK4, ZNF512B, SUMF1,
DTX3L, DDIT3, OAS1, ARL1, EI24, POLR2A, DDIT4, PIK3R2, SDK2, RAB30, SCN1B, TPRG1L, NCAM2, RDH10, LANCL1, FSTL3, CKMT1A, UBE2M, RAMP3, LMO2, PLEKHS1, MYH9, SERPINH1, RAP2A, RENBP,
ANKRD10, RAB32, MAP3K11, MGAT4A, FURIN, CAMK1D, TNFRSF11B, GPR180, IRX3, PHF11, PINK1, FAM107B, THBS3, OSGIN1, LAMP3, DCBLD2, ALG10, RERG, MVB12A, PDLIM1, MYO1D, SYNGR3, TRIM22, LAMB3, GSTT1,
SYTL5, HSH2D, LYPD3, CAMK2N1, SSBP2, SOX4, SHISA2, LAPTM4A, PPP3CA, GINM1, PAQR4, CCDC74A, MARCKSL1, IGSF9, IL20, CMTM6, COQ9, MYDGF, SNORA14B, MZF1, TGFB3, RHOC, DOCK5, ALDH6A1, S100A9,
SEL1L3, TRAF7, PMP22, SGPP2, JPH3, PLAC8, LYPD6B, RAB35, ELOVL2, TMEM216, CACNB3, SERPINA1, TBC1D9, FNBP1, CKMT1B, SLC44A2, MOCS2, SEC23B, NOXA1, CMBL, LYPD1, DNAJC3, RHOB, KRT13, CENPF,
COL4A5, S100A7A, ACTR1B, NHERF1, YBX2, PYCARD, TPGS2, CHEK1, INSIG1, UGT2B15, HIF1A, KIF5C, FLNA, EPHX2, CHMP1B, ODZ3, TBC1D16, ADAM9, HOXA5, SCARB1, VASN, SCARB2, KCNF1, ESR1, KPNA3,
IER5, ZNF185, EPHA4, TEAD2, AP3M1, SLC29A2, GPR3, MORF4L1, RNF31, RHOU, PITPNB, PCSK6, STEAP4, PCED1B, ZFAND3, ADCY9, HLA-DPA1, UGDH, MT1A, CTSH, DEGS2, DLG3, HS6ST2, BMPR2, ZNF462,
MXD4, CD163L1, LRPAP1, GADD45A, PLEKHB2, SERGEF, ALG10B, SPIRE2, COLEC12, PLPP6, TMEM26, PSG6, PXDN, RITA1, SPRY4, HBA1, NPTN, TOP6BL, DPYSL2, IFNB1, CXCL8, DHRS2, CAPN13, HLA-DRB1, SSR1,
GPX2, HLA-DRA, TTC17, PLPP5, ZC3HAV1, SCPEP1, ZNF750, OAS3, CREB3L2, PPP1R16A, RFX7, GDE1, MT1F, CXCL14, CEMIP, CCT6A, TMEM150C, SIX4, DCLK1, RDH16, PRODH, ABHD12, PIP5K1C, RND3, PI3
